Gene set: KCNC2
Species: Homo sapiens
Database: Harmonizome dataset LINCS L1000 CMAP CRISPR Knockout Consensus Signatures
Description: potassium channel, voltage gated Shaw related subfamily C, member 2. The Shaker gene family of Drosophila encodes components of voltage-gated potassium channels and is comprised of four subfamilies. Based on sequence similarity, this gene is similar to one of these subfamilies, namely the Shaw subfamily. The protein encoded by this gene belongs to the delayed rectifier class of channel proteins and is an integral membrane protein that mediates the voltage-dependent potassium ion permeability of excitable membranes. Several transcript variants encoding different isoforms have been found for this gene. [provided by RefSeq, May 2012] (NCBI Entrez Gene Database, 3747)
Link: https://ncbi.nlm.nih.gov/gene/3747
Set type: gene perturbation
Association: gene-gene associations by differential expression of gene A following perturbation of gene B
Measurement: gene expression by L1000 assay

Increased expression (250):
CSTA, SPON1, CEMIP, SCNN1A, TSPAN8, DIPK1A, TLCD3A, AOC1, DEFB1, PRKCA, F2RL1, PI3, LGALS4, S100A7, BPHL, LCN2, GPRC5A, PDZK1IP1, TUBB2A, CASP10, MAL, S100A9, CXCL3, XIC, KLK10,
CHP1, JAG1, PCNA, ADA, AQP3, PAK1, EHF, CETN2, AKR1B10, DDX11, REG1A, PPA1, SLC44A4, SERINC5, CLIC5, NUSAP1, MAP7, CXCL5, ITM2C, MMP10, TOX3, KLK6, MME, HOXB7, KLK11,
FOXC1, DNTT, CRIP1, MYCL, BHLHE41, PERP, SORL1, ALDH3A1, TPM4, CCNB1, IL15, S100A10, PALLD, CXCL8, LTF, SPINK1, MYH10, TSPAN1, MALL, AHNAK2, TRIM16, BIK, ACTA2, ATF3, CDKN1A,
PLAU, NEDD9, ESRP1, HOXB6, LAMP3, COX5B, AKAP12, RPS5, FZD5, GATA6, S100A2, GOLM1, NAT1, CA2, FERMT1, GCNT3, KLK8, DPEP1, AKR1C3, CD52, CTSV, TNFAIP3, PLS1, ITGA6, DSTN,
NSG1, EIF2S3, ALDH5A1, CEACAM5, MARCKSL1, ACSF2, DAXX, HSD11B2, PRUNE2, NPC2, CXCL1, KLF4, LGALS2, MREG, MLF1, SLPI, CCL20, CH25H, ECI2, YPEL5, STEAP1, TFDP2, MUC16, POU2AF1, CDC42,
CD1E, MYRF, GPNMB, SATB2, INAVA, EMX2, ID4, LAGE3, TCN1, CGRRF1, RCAN1, GSTP1, NEBL, TFRC, POPDC3, ALDH3B1, QPCT, GPX2, CYP24A1, PSMB9, TUFT1, PTBP3, TMPRSS4, IL10RB, SLC12A2,
VCAN, CHGB, GOLT1B, PCOLCE2, COL10A1, ATP10B, ACE2, TCL1A, ID3, SLC1A1, SRSF6, ORC4, UBE2L6, COQ8A, WT1, TPM2, MICB, MRPS16, CERS6, NDRG1, CDH17, AAMDC, HSPA2, GMDS, LAMC2,
SLC38A6, NQO1, INHBA, REG3A, MAP1LC3B, ECM2, CAB39, ADI1, KLK7, CDH6, SLC25A46, ZDHHC11, LYPD1, PCSK1N, OLR1, ATP5MC3, FABP5, CYP27B1, DSP, ATOX1, FAM171A1, DNAJC6, KRT6A, CLDN10, POLR1D,
ZFP36L2, SLC39A8, FAS, KRT20, LIMK2, RHCG, CASP7, PLN, S100P, DSG2, MED6, PRKD1, ATP5PF, PELI2, RUBCNL, PSCA, C3, C1QTNF3, UMOD, SST, CFAP20, CRIPT, TYRP1, TPD52, RPL14,
PRPF4, ITGB4, TOB1, GM2A, MUC13, CD99, ATP5F1C, DOK5, CYP1B1, TMEM230, TMEM14B, TBC1D8, ELF3, ALDOB, PCK1, GALNT3, CEBPA, TNNT1, LPIN1, OPTN, IL1R1, ISG20, IL18, UCHL1, BBOF1

Decreased expression (250):
DNAJA3, DLK1, BEX1, PLIN2, NAV2, RB1, MGP, AZGP1, LY6E, PDE2A, STC2, ITM2A, DCLK1, SLC75A1, STK10, CAMKK2, CCL4, SFRP1, PCDH17, OLFM1, IGFBP4, PROM1, A2M, SLC38A1, ABHD6,
LAMP5, HSPB8, SLC25A13, TYROBP, BST2, DYNLL1, NIBAN1, ENPP1, TENT4A, ACADVL, LDOC1, GUCY1A1, MEF2C, PDPK1, NES, CLU, MGLL, NKG7, MYBPC1, CBS, TMT1A, SPRY1, WWC3, TMEM158, CX3CR1,
CPE, GPC3, NTRK2, LPCAT1, ORM1, NEFH, LDB2, MGRN1, ABAT, USP13, ADCY9, MYBL1, RHOBTB3, ENO3, RBPMS, ADGRF5, KDM5D, NETO2, GSTM3, SETBP1, CITED2, C1QA, NIT1, C1QB, WIF1,
PLK2, SLC39A6, PRF1, LRP8, MYO1F, ARPP19, PHLDA1, ABHD17A, BRD4, CRABP1, CD163, APOB, ARHGDIB, HYOU1, NPY1R, RGS16, BLTP2, ENTREP1, RNASE1, ABCB1, THBS4, KIF2C, SRRM2, CREB3L2, TFF3,
PEG3, IQGAP2, TBC1D9, TSPAN4, DNMT3B, CSF2RB, ADGRL2, RNPS1, MCTP2, PRKAR1A, EIF1AY, DNMT1, TAC1, TMED5, HHEX, TGFBR3, LYVE1, RPS4Y1, NOTCH2, CGA, CELF2, CAPN6, CXCL12, SMARCC2, ARMCX2,
ZNF589, SPON2, CPM, EFHD1, C1orf115, TPBG, TPD52L1, PHACTR2, ADIRF, FRY, SUV39H1, PLEK, TIMP1, TTN, ARHGAP29, NOTCH2NLA, RTN2, STK25, NID1, FGG, MAN2A1, STAB1, TIMP3, ZMIZ1, TSPAN5,
ARID1A, TYMP, NFIC, PMM2, CYB5R2, RELN, TSPYL5, SLC7A5, RASIP1, G0S2, KAZN, COL1A2, DDR2, SLIT2, PBX1, P4HB, CTSW, NCAPD3, RAPGEF5, CD300A, CADM1, ATP8A1, BCL2, VWF, SGSM2,
CCND2, GREB1, KCNJ2, EEF1A2, ZBTB16, KIF18B, CBX5, MMP2, TBX3, EML3, WSB1, UBE2I, DGKZ, CNPY3, ANKRD11, FBN2, PLPP3, ECI1, PLAGL1, FGR, PENK, JADE1, ITIH3, ELAC2, CAPN15,
SIRT3, LIMCH1, IL17B, FGA, DAAM2, CRP, KANK1, OPN3, CD320, DCPH1, FXYD1, MT1E, PEG10, SERPINA7, AHSG, NCAM1, CACNA2D2, ACKR3, LYN, SDF4, CELF1, PDE10A, MBL2, PDGFRL, ZW10,
MFAP2, FAM234B, TBL1X, DDX21, FKBP4, SCGB2A2, IGSF1, SEC14L1, CLPX, CYP2B6, ICMT, MAF, PHKA2, INPP5A, NUCB1, QKI, CALCA, SLC16A2, PDE8B, MACROD1, ARNT2, CD34, BCHE, SLC27A3, FIS1
